Gene set: Cardiac Hypertrophy C1383860 rat GSE1055 sample 354
Species: Rattus norvegicus
Database: Enrichr library Disease Perturbations from GEO
Study: GSE1055
Set type: genes differentially expressed in disease samples or models against controls
Resource: http://www.ncbi.nlm.nih.gov/geo/

Up-regulated or higher (133):
- Pgpep1 (pyroglutamyl-peptidase I)
- Pgam1 (phosphoglycerate mutase 1)
- Tsc22d1 (TSC22 domain family, member 1)
- Myl3 (myosin light chain 3)
- Ubxn1 (UBX domain protein 1)
- Atp5mg (ATP synthase membrane subunit G)
- Rps20 (ribosomal protein S20)
- Cox7a2l (cytochrome c oxidase subunit 7A2 like)
- Fth1 (ferritin heavy chain 1)
- Myl12a (myosin light chain 12A)
- Cd99 (CD99 molecule (Xg blood group))
- Mrpl54 (mitochondrial ribosomal protein L54)
- Ccn2 (cellular communication network factor 2)
- Cops9 (COP9 signalosome subunit 9)
- Chchd2 (coiled-coil-helix-coiled-coil-helix domain containing 2)
- Reep5 (receptor accessory protein 5)
- Rps15a (ribosomal protein S15a)
- Ndufb2 (NADH:ubiquinone oxidoreductase subunit B2)
- Rps17 (ribosomal protein S17)
- Ndufb5 (NADH:ubiquinone oxidoreductase subunit B5)
- Tuba1c (tubulin, alpha 1C)
- Ube2v1 (ubiquitin conjugating enzyme E2 V1)
- Uqcr11 (ubiquinol-cytochrome c reductase, complex III subunit XI)
- Rps27 (ribosomal protein S27)
- Eef1a1 (eukaryotic translation elongation factor 1 alpha 1)
- Atp5f1e (ATP synthase F1 subunit epsilon)
- Micos10 (mitochondrial contact site and cristae organizing system subunit 10)
- Cox5a (cytochrome c oxidase subunit 5A)
- Hmgcs1 (3-hydroxy-3-methylglutaryl-CoA synthase 1)
- Eif3d (eukaryotic translation initiation factor 3, subunit D)
- Ndufa2 (NADH:ubiquinone oxidoreductase subunit A2)
- Ppia (peptidylprolyl isomerase A)
- Rps19 (ribosomal protein S19)
- Myoz2 (myozenin 2)
- Rpl26 (ribosomal protein L26)
- Rpl19 (ribosomal protein L19)
- Rps29 (ribosomal protein S29)
- Acta1 (actin, alpha 1, skeletal muscle)
- Ndufa1 (NADH:ubiquinone oxidoreductase subunit A1)
- Ndufa7 (NADH:ubiquinone oxidoreductase subunit A7)
- Ubb (ubiquitin B)
- Ccni (cyclin I)
- Rps3a (ribosomal protein S3a)
- LOC100360491 (60S ribosomal protein L13-like)
- Rps21 (ribosomal protein S21)
- Ndufa10 (NADH:ubiquinone oxidoreductase subunit A10)
- Mrpl27 (mitochondrial ribosomal protein L27)
- Atp5mf (ATP synthase membrane subunit f)
- Rpl32 (ribosomal protein L32)
- Nppb (natriuretic peptide B)
- Rps14 (ribosomal protein S14)
- Mrfap1 (Morf4 family associated protein 1)
- Eef1b2 (eukaryotic translation elongation factor 1 beta 2)
- Ndufb7 (NADH:ubiquinone oxidoreductase subunit B7)
- LOC100363838
- Rpl36al1 (ribosomal protein L36A like 1)
- Atp5po (ATP synthase peripheral stalk subunit OSCP)
- Rpl34 (ribosomal protein L34)
- Rack1 (receptor for activated C kinase 1)
- Pdcd5 (programmed cell death 5)
- Rpl22 (ribosomal protein L22)
- Atp5mk (ATP synthase membrane subunit K)
- mt-Nd3 (NADH dehydrogenase 3, mitochondrial)
- Tuba4a (tubulin, alpha 4A)
- Vps29 (VPS29 retromer complex component)
- Rpl13a (ribosomal protein L13A)
- Rpl41 (ribosomal protein L41)
- Rpl38 (ribosomal protein L38)
- Ltap1 (lipid transport auxiliary protein 1)
- Ndufc1 (NADH:ubiquinone oxidoreductase subunit C1)
- Atp6v1d (ATPase H+ transporting V1 subunit D)
- Cox6c (cytochrome c oxidase subunit 6C)
- Rps10 (ribosomal protein S10)
- Rps13 (ribosomal protein S13)
- Rpl37 (ribosomal protein L37)
- Rps28 (ribosomal protein S28)
- Rps12 (ribosomal protein S12)
- Uqcrq (ubiquinol-cytochrome c reductase, complex III subunit VII)
- Hmgn1 (high mobility group nucleosome binding domain 1)
- Rps16 (ribosomal protein S16)
- Tomm6 (translocase of outer mitochondrial membrane 6)
- Uqcr10 (ubiquinol-cytochrome c reductase, complex III subunit X)
- mt-Co1 (cytochrome c oxidase I, mitochondrial)
- mt-Cytb (cytochrome b, mitochondrial)
- Rpl23 (ribosomal protein L23)
- Rpl37a-ps12 (ribosomal protein L37A, pseudogene 12)
- Polr2e (RNA polymerase II, I and III subunit E)
- Psmb4 (proteasome 20S subunit beta 4)
- Ndufb9 (NADH:ubiquinone oxidoreductase subunit B9)
- Tnnc1 (troponin C1, slow skeletal and cardiac type)
- Rpl18 (ribosomal protein L18)
- Ifi27l2a (interferon, alpha-inducible protein 27 like 2A)
- Rps2-ps42 (ribosomal protein S2, pseudogene 42)
- Ifi27 (interferon, alpha-inducible protein 27)
- Psmc2 (proteasome 26S subunit, ATPase 2)
- S100a6 (S100 calcium binding protein A6)
- Txn1 (thioredoxin 1)
- Cox4i1 (cytochrome c oxidase subunit 4i1)
- Eef1d (eukaryotic translation elongation factor 1 delta)
- Uqcc2 (ubiquinol-cytochrome c reductase complex assembly factor 2)
- Rpl18a (ribosomal protein L18A)
- Myl6 (myosin light chain 6)
- Dph3 (diphthamide biosynthesis 3)
- Rps23 (ribosomal protein S23)
- Rpl9 (ribosomal protein L9)
- Cryab (crystallin, alpha B)
- Atp5mc3 (ATP synthase membrane subunit c locus 3)
- Rpsa (ribosomal protein SA)
- Tpm1 (tropomyosin 1)
- Pgk1 (phosphoglycerate kinase 1)
- Rpl27a (ribosomal protein L27A)
- Nppa (natriuretic peptide A)
- Ndufs6 (NADH:ubiquinone oxidoreductase subunit S6)
- Uba52 (ubiquitin A-52 residue ribosomal protein fusion product 1)
- Tprg1l (tumor protein p63 regulated 1-like)
- Rplp1 (ribosomal protein lateral stalk subunit P1)
- Eif3h (eukaryotic translation initiation factor 3, subunit H)
- Rpl30 (ribosomal protein L30)
- Cox7a2 (cytochrome c oxidase subunit 7A2)
- Sec61b (SEC61 translocon subunit beta)
- Tpm2 (tropomyosin 2)
- Cyp51 (cytochrome P450, family 51)
- Ndufa3 (NADH:ubiquinone oxidoreductase subunit A3)
- Elob (elongin B)
- Rps18 (ribosomal protein S18)
- Myl2 (myosin light chain 2)
- S100a4 (S100 calcium-binding protein A4)
- Uqcrh (ubiquinol-cytochrome c reductase hinge protein)
- Rpl28 (ribosomal protein L28)
- Eif3f (eukaryotic translation initiation factor 3, subunit F)
- Rpl36a (ribosomal protein L36A)
- Sec61g (Sec61 translocon subunit gamma)
- Fdps (farnesyl diphosphate synthase)

Down-regulated or lower (467):
Hadha, Rpl29, Lyz2, Slc25a11, Morf4l2, Postn, Kpna2, Myh9, Cd81, Pcdhga1, Ifitm3, Cdkn1c, Ckm, Bgn, Mmp2, Npm1, mt-Co2, Atp5f1a, Xbp1, Ptbp1, Uqcrfs1, Col4a2, Tmed2, Vim, Tcp1,
Prss23, Rai1, Rap1a, Get4, Uqcrb, Rpl6, Pebp1, Btg1, Snrpc, Tma7, Ogn, Rac1, Rpl17, Rps7, Tle5, Eef2, Hsp90ab1, Naca, Atp6v0c, Ccng1, Septin7, Grb10, Septin2, Rps11, Snrpb,
Pcbp1, Hnrnph1, Dap, Cbx6, Vdac1, Psenen, Actg1, Hnrnpl, Serpinh1, Ftl1, Eif3a, Csrp3, Mtch1, Ywhaq, Brox, Col4a1, Eif4g2, Ugp2, Gpi, Ccnd3, Reg3b, Rras, Sft2d1, Capza2, Ech1,
Fermt2, Fam120a, Fstl1, Nckap1, Tax1bp1, Slc8a1, Pdcd6, Ptms, Ptma, Rhoa, Lcn2, Atp5f1c, Arhgap1, Art3, Ier3, Fat1, Cox8b, Rps8, Col3a1, Col14a1, Krtcap2, Adipor1, Atp5pf, Gabarapl2, Sparc,
Nit2, Capns1, App, Pdia3, Uqcrc2, Itm2b, Gpnmb, Ywhae, Mgp, Snu13, Nucb1, Pink1, Sumo2, Anxa1, Atf5, Pdap1, Rnasek, Hmgn3, Actb, Tmem101, Ppic, Eef1a1l2, Hsp90b1, Lrrc58, S100a11,
Anapc11, H3f3b, Rpl11, Sphkap, Micos13, Crip2, Macf1, C1h11orf58, Ccdc80, Tnni1, Lamc1, Fn1, Nisch, Ndufv2, Atp5mc1, Dstn, Ddx5, Slc25a3, Cox8a, Id2, Zyx, Arl2bp, Rps3, Ctnna1, Tpi1,
Pdha1, Cox7b, Rab14, Calr, Aco2, C1qbp, Stag2, Tubb5, Sdc4, Btbd1, Mgst3, Ptges2, Hp1bp3, Prdx2, Btf3, Vcl, Map3k12, Coa5, Mfge8, Mxra8, Tns1, Ndufb11, Gpx3, Nedd4, Rpl8,
Dab2, Aldoa, Arpc2, Mtfr1l, Tmsb4x, Msi2, Morf4l1, Ezr, Prkaca, H19, Mat2b, Slmap, Lgals3bp, Atp2a2, Ywhah, Gnb2, Mtus1, Sdcbp, Tnni3, Tspan3, Tceal9, Actn4, Arf1, Csde1, Capzb,
Lama2, Eif5a, Glo1, Slc25a5, Vapa, Tagln2, Ppp1ca, Slc25a4, Caprin1, Cdc42, Capza1, Zwint, LHFP, Myh7, Tpm4, Rab2a, Gapdh, Sdhc, Ddah1, Cox7c, Sptan1, Rbpms, Akr1b1, Cd59b, Gpx4,
Wdr1, Ndufs2, Cct4, Ldha, G0s2, Ptn, Serp1, Rpl15, Hnrnpa0, Nptn, Cnbp, Gnas, Stau1, Ddost, Oaz2, Casq2, mt-Nd2, Canx, Hprt1, Pfkm, Zfp36l1, Txnip, Psme1, Mrpl15, Psap,
Pdhb, Lbh, Mmp14, Hibadh, Ywhaz, Eif3e, C19h1orf198, Cdh2, Etfa, Rpl27, Gabarap, Nexn, Ppib, Eef1a2, E2f6, Cdc42ep3, Cyc1, Ttn, Trak2, Col1a1, Anxa2, Lum, Hnrnpk, Actn2, Ldb3,
Gpc3, Fhl2, Lamp2, Arf4, Calm2, Psmb1, Hadhb, Oaz1, Igf2r, Sf1, Clta, Rps9, Col6a2, Sypl1, Vdac2, Akt1, Tm9sf2, Rps24, Akap13, Ywhag, Ptges3, Fzd1, Fbn1, Gdi2, Cnn3,
Hsp90aa1, Sdhd, Mprip, Prkar1a, Sh3kbp1, Sh3bgr, Atp5mc2, Rps5, Timm23, Aqp1, Tomm20, Pcbp2, Coxfa4, Ociad1, Pde4dip, Jup, Rpl5, Atp1a1, Slc16a1, Ndufv1, Pabpc1, Smpd1, Col1a2, Ctnnb1, Atf4,
Actc1, Gnai2, Tpt1, Skp1, Myl9, Myh6, Eif4a2, Vcp, Msn, Sec24d, Alcam, Clu, Grsf1, Rpl4, Tns3, Ctsd, Eif4h, Mapk3, Atg3, Eif3m, LOC679475, Ndrg4, Rps6, Dcn, Atp5f1b,
Nars1, Igfbp7, Pfn1, Pabpc4, Nebl, B2m, Ndufa6, Bltp2, Mb, mt-Nd1, Cd36, Cavin2, Set, Ssr2, Mtss1, Cs, Mt2, Prpf8, Aplp2, Nnt, Slc3a2, Flot2, P4hb, Atp1b1, Nedd8,
Sorbs2, Rps2, Col4a5, Mapre1, Hnrnpc, Cycs, Tln1, Tspan18, Itgb1, Psma2, Bpnt2, Hspb7, Ahnak, Pomp, Prdx6, Acta2, Atp5pb, Cd164, Rps15, Acat1, Myzap, Popdc2, Ybx1, Cdk4, Pkm,
Arhgdia, Rab1a, Ddx3x, Hspa5, Tmem59, Grn, Tecr, Krcc1, Hspd1, Hnrnpf, Lgals3, Pln, Dynll1, Parp1, U2af2, Myo1c, Plpp1, Dmpk, Pam, Plxnb2, Pygm, Dsp, Laptm4a, Eif4a3, Sspn,
Rpl7, Ldhb, Plod2, Flna, Ube2d3, Cst3, Hmgn2, Rpl7a, Bsg, Hadh, Dld, Trim28, Aprt, Metap2, Eno1, Pygb, Ctdsp1, Sdha, Marcksl1, Col5a2, Npepps, Cct2, Copa, Mlf2, Ifitm2,
Spcs1, Ankrd1, Kdelr2, Raf1, Decr1, Ppp2r1a, Eln, Hnrnpab, Rps27a, Slc44a2, Rpl10, Nek7, Fxyd1, Slc38a2, Prdx1, Nap1l1, Vdac3
